Nifekalant
Homo sapiens, Enrichr library LINCS L1000 Chem Pert Consensus Sigs

Set type: genes differentially expressed after treatment with a drug or compound
Resource: https://maayanlab.cloud/sigcom-lincs/#/Download

Up-regulated or higher (245):
ABAT, ABCB1, ABCG1, ACSM3, ADCY9, ADI1, AHSG, AKAP7, ALDH2, AMACR, ANO1, ANP32E, AOC1, APOBEC3B, APOBEC3G, APOH, ASCL1, ATP1A1, ATP8A1, ATP9A, AURKB, BAD, BAG2, BCHE, BCL11B,
BICD2, BIRC5, BRINP3, C1QL1, C9, CALML5, CAMK2N1, CAPN2, CARD10, CBFB, CBLL1, CBX1, CCL20, CCNA2, CCNE2, CDA, CDC123, CDC20, CDK19, CDK6, CDS1, CEP70, CETN3, CGA, CHMP4A,
CHRNA5, CIT, CKB, CLIC3, CLNS1A, CLTB, CNIH4, COL9A3, CP, CPM, CRCT1, CRELD2, CRP, CSRP2, CTH, CTSC, CTSV, CWH43, CYFIP2, DCXR, DHRS7, DNAJC2, DSG1, DUOX1, DYNLT3,
E2F2, EGR2, EGR3, EIF5B, ENC1, ENO1, ENO3, EPHB2, ESRP2, FABP1, FAIM, FAM120A, FAM149A, FAM169A, FBXO3, FGA, FGB, FLG, FOLR1, FOXE1, FOXF1, FXYD5, GAL, GALNT12, GLS,
GNAL, GNE, GNPTAB, GOLM1, GPX3, GRB14, GTSE1, HGD, HIC2, HMCES, HMG20B, HOPX, HOXB6, HOXC10, HSPA4L, HSPA8, IDO1, IFITM1, IFT25, IGFBP1, IGFBP6, IGSF3, IL27RA, IL2RG, IL32,
IMPA2, ISG15, ITM2A, JCHAIN, KCNJ16, KIF14, KIF20A, KLHL23, KLK10, KLK11, KLK13, KRT1, KRT14, KRT16, KRT17, LAPTM4B, LSM6, LY75, LYPLA1, MAD2L1, MAOB, MAZ, MBNL3, MET, MGLL,
MICALL1, MLLT3, MON1B, MT1E, MTDH, MTERF3, MXRA7, NAA15, NAPA, NAV2, NDUFA5, NDUFS8, NEK2, NES, NFATC3, NKX2-1, NMU, NOAZFP, NR1H2, NR2F1, NT5DC2, NUDT4, ORC5, ORM1, PAGE4,
PAK1, PBK, PDE3B, PDE4A, PECR, PGK1, PHLDA1, PI3, PKP1, PKP2, PLA1A, PLK1, PLOD2, PLS1, POLR2K, POSTN, PPM1H, PRKCB, PRKCZ, PRPF4, PRPS2, PSMD2, PTDSS1, PTPN11, RACGAP1,
RBM47, RBP1, REEP1, RPN2, RRP15, RSF1, RUNX3, S100A7, SALL1, SCEL, SEC14L1, SHANK2, SIX2, SLC2A4RG, SLC38A4, SLC3A1, SLPI, SMARCA4, SMC1A, SMCO4, SMYD3, SNRPB, SOAT1, SPAG1, STK26,
SYBU, SYCP2, TCIM, TIMM17A, TMSB15A, TNC, TOM1L1, TOX3, TPD52, TPX2, TRAP1, TRAPPC3, TSPAN13, UBE2S, UGT2A3, UPK1B, WFDC1, YTHDF1, ZNF148, ZYX

Down-regulated or lower (244):
TGIF1 ADIRF EIF5A AIDA CLC ZNF264 RUNX1 RNASE3 PSAP MXRA8 PRAME MPO COL10A1 CALCRL SLC30A1 BGN CHGB RNASE1 CEBPG DKK4 CCL2 CD93 KRT19 CLEC11A PRNP
VWF TEK HSPG2 HMGCS1 IGFBP2 LAMB2 NPIPB3 SPINK1 PPP1R3C CYTL1 SEMA3F PRG2 TSPYL5 FCGBP LDOC1 RAMP1 PPOX SPINT2 ZW10 ARHGAP32 IFNGR1 ZSCAN18 HBB NRCAM CD320
ZFP36L2 ABHD4 GULP1 PPP3CA TP53I3 SCARB2 CYBRD1 SSPN PDZRN3 TMT1A PDIA3 KCTD12 HMOX1 LYST CD99 BNC2 SRGN GNS FST RNASE2 CES3 C2CD5 MTMR11 TCN1 HEBP2
LRRC41 ITGB1BP1 CHI3L1 FABP4 SVEP1 REXO2 CD36 APBB2 VCAM1 MBOAT7 CD200 MXRA5 HNRNPA0 CLEC5A PLAU TGFBR2 PAN2 RAB32 RRS1 ZFPM2 BTG1 NRN1 CALD1 ADAT1 CYB5A
APH1A LOX SRPX FABP5 HSPA2 MMP11 PRUNE2 SNAI2 CA2 SLC7A11 DEFA5 ZNF91 ANXA1 GMFG TYROBP ALOX5 CYBB PLBD1 MX2 BEX4 VCAN CD163 EVI2A IRS2 BAX
SPON2 SIRPA S100A9 GALNT3 QPCT OLFML2A GASK1B FUT8 STX7 PTPRM SFRP4 ADAMTS1 ELANE IFRD2 SERPINA1 DHRS2 ZNF586 KRT7 WT1 PTX3 LHFPL6 ECM2 KDM5D CPA3 IRAK3
MMP14 F13A1 CTNNB1 PPA2 TACSTD2 BACE2 PLAT LMO2 MFAP5 TNKS2 OLFML3 OLFM4 SCUBE2 ASPH DEPP1 CCNL1 MAOA CLDN7 DDIT4 GREM1 LTBP2 GRN MNDA CDCP1 CEBPD
SPARC THBS2 SLC27A3 FRZB EMX2 GPX2 BIRC2 PTGER4 CYP4B1 DCN SKAP2 PDGFD NID2 SMC6 CDH5 TBXA2R CGRRF1 UPK3B JAG1 PMP22 KLF6 MPDZ LXN STT3A COL11A1
SEMA6A PLVAP MUC2 TIMM8B ESR1 EHD3 HERPUD1 GJA1 TP63 DAAM1 SLC12A2 AKR1C3 ARMCX1 PPP3R1 SRPX2 PLPP3 HAT1 ADGRL4 EMP1 GTF2H3 CTSZ PRTN3 EPAS1 PTPRE CD40
GRB7 FGFR2 ITGA6 CEMIP DPAGT1 THBS1 EGFL6 CAST TMEM230 S100A8 CXCL12 AHNAK CSTA DOK5 CD9 VDAC1 MAFB FBN2 ASPN
